Paired-Cell Enables Spatial Mapping GSE108561 1
Mus musculus, Enrichr library RNAseq Automatic GEO Signatures Mouse

Study: GSE108561
Set type: genes differentially expressed between conditions of a GEO RNA-seq study

Up-regulated or higher (250):
2310030G06Rik, 2810459M11Rik, Aadac, Abcc2, Abcd3, Ablim3, Acaa1b, Acaa2, Acad11, Acat1, Acbd5, Acox1, Acsl1, Adipor2, Adk, Agt, Ahcy, Ak2, Akr1c6, Aldh2, Aldh8a1, Aldh9a1, Amacr, Amy1, Angptl3,
Apoa1, Apoa5, Apoc1, Apoc3, Apoc4, Apoe, Arg1, Arhgef19, Arvcf, Tat, Azgp1, Baat, Bbox1, Bkgd, Bnip3, Bola3, C1ra, C4bp, C8a, C8b, C9, Ca3, Cpb2, Cat, Cbr1,
Cd302, Cdk4, Cdo1, Ces1c, Ces1d, Ces1g, Ces2a, Ces3a, Ces3b, Cfh, Cfhr2, Cisd1, Cldn2, Col18a1, Coxfa4, Cp, Cpn2, Csad, Scp2, Cyb5a, Cyb5b, Cyp1a2, Cyp2a12, Cyp2a5, Cyp2c29,
Cyp2c40, Cyp2c50, Cyp2c69, Cyp2d9, Cyp2e1, Cyp2j5, Cyp3a11, Cyp3a59, Cyp51, Dbi, Ddo, Decr1, Dhcr24, Dlec1, Dnase2b, Ebpl, Egfr, Elovl2, Elovl6, Entpd5, Entpd8, Epb41l5, Ephx2, Etfa, F10,
F5, Faah, Fbxl21, Fdx1, Fetub, Fga, Fgb, Fgg, Fmo5, Fn3k, Fndc4, G6pc1, Gabbr2, Gc, Gch1, Gclm, Gcsh, Ghr, Glo1, Glud1, Glyat, Gm18635, Gne, Golt1a, Gpat4,
Gpt2, Grpel1, Gsta3, Gstm1, Gstp1, Gstz1, Gucd1, Hao1, Hdlbp, Hibadh, Hmgcs2, Hnf4a, Homer2, Hsd17b4, Hspa9, Hspd1, Idh1, Igf1, Il1rap, Insc, Itih1, Ivd, Kyat3, Lactb2, Lap3,
Larp1b, Ldhd, Lonp2, Lpgat1, MARC2, Mat1a, Mbl1, Mdh1, Mgst1, Mkrn2os, Mmut, Mocs2, Mtarc1, Mtch2, Mup11, Mup16, Mup3, Mup7, Nat8f2, Ndrg2, Nit2, Nop9, Nsdhl, Nudt7, Oaf,
Osbpl1a, Otc, Paqr9, Pdilt, Perp, Pgrmc1, Phyh, Pkp2, Rbp4, Pon1, Prdx1, Prdx6, Prlr, Prodh2, Proz, Ptprd, Pzp2, Qprt, Rarres1, Rdh7, Rgn, Rnase4, Saa4, Sardh, Sc5d,
Scd1, Sdc4, Sdhc, Serpina1a, Serpina1e, Serpina3k, Serpinc1, Serpind1, Serpinf1, Sfxn1, Shmt1, Slc25a13, Mup1, Slc25a21, Slc25a39, Slc38a4, Slc60a2a, Slco1a1, Slco1b2, Sod2, Sord, Spr, Srd5a1, Stard10, Suclg2,
Sult1b1, Sult2a8, Me1, Tdo2, Thrsp, Tmbim6, Tmem38b, Tpd52l1, Ttpa, Ttr, Ugdh, Ugt1a7c, Ugt2b1, Ugt2b34, Ugt2b36, Ugt2b5, Ugt3a2, Uox, Upb1, Uqcrc2, Uqcrq, Vwce, Xkr9, Zan, Zfand4

Down-regulated or lower (250):
Mcm4, Rasa3, Cbfa2t3, Hip1, Klhl6, Ostf1, Map4k4, Bcl11a, Apbb1ip, Me2, Filip1l, Stx7, Rap1b, Tagln2, Tlr2, Glipr1, Mertk, Tnfaip3, Rcsd1, Gimap4, Ubash3b, Vcam1, Gbp4, Cyria, Aida,
Rab27a, Sirpa, Zyx, Serpina3g, Il10rb, B3gnt5, Hace1, Clec1b, Ddx5, Cmtm3, Gimap8, Prcp, Gzma, St8sia4, Serpinb6b, Tubb5, Cyba, Ptp4a3, Myo1h, Ifi204, Itga4, Mndal, Jade2, Cxcl16, AI607873,
Kctd12, Plcg2, Zfp457, Oxct1, Sfxn3, Resf1, Gmip, H2-Q4, Myo9a, Cd84, Mrc1, Clic1, Eid1, Ppp1r18, Crlf3, Ppp1r9b, Tpm4, Gimap6, Prkcq, Gatm, Pla2g7, Cd53, Snx5, Arhgef6, Grk1,
Ly6a, Mef2c, Anxa2, Ccnd2, Stat1, Klre1, Gbp9, Tbc1d1, Zeb2, Rab8b, Grap, Arhgap27, Sipa1, Sp140, Gbp2, Parp14, Cd24a, Sh3kbp1, Hdgfl3, Pitpna, Rgl1, Vim, Fxyd5, Lst1, AB124611,
Foxp1, Klf2, Gcnt1, Tgfbr2, Usp17lc, Lyn, Mfng, Pwwp3a, Selplg, Cnn2, Gab2, Ap1s2, Pou1f1, Marcks, Wls, Sulf2, Tor3a, Ets1, Msn, Vav3, Irf8, Atp1b3, Pnrc2, Nlrc3, Rgs3,
Ankrd12, Fam111a, Tmsb4x, Tgtp2, H2-Q7, Sgk3, Gbp7, Ptgs1, Shisa5, Gls, Maf, Bcl2l11, Ctla2b, S100a11, Arhgef1, Plekho1, Macf1, Ms4a1, Phf21a, Ms4a6c, Sdc3, Napsa, Il16, Plek, Iqgap1,
Txnip, Pip4k2a, Arhgef2, Slc43a2, Dok1, Emb, Tspan2, Srgn, Lck, Fam78a, Arrb2, Samhd1, Cers4, H2-Q6, Unc93b1, Gimap1, Plac8, Pik3cd, Il2ra, Spib, Parvg, Fyn, Sgip1, Mylip, Casp1,
Nfkb1, Gngt2, Arhgap45, Slc25a4, Ncr1, Klrd1, Gnai2, Adgre5, Ikzf2, Swap70, Eeig2, Rubcnl, Itpripl2, Ahnak, Msr1, Serinc3, Abi3, Sting1, Ifi203, Treml6, Pkib, Wipf1, Gm42718, Tspan13, Rnasel,
Creb1, Parp8, G530012D18Rik, Trim30b, St3gal6, Rftn1, Cdc42ep3, Pea15a, Gm5403, Add3, Klf4, Arhgdib, Fli1, Tln1, Zbtb4, Nrros, Ap1s3, Cotl1, Fryl, Cbl, Sp100, Leprot, Wasf2, Myo1g, Prkch,
Tsc22d4, Ncapd3, Trim12c, Tmem106a, Atp8a1, Vsir, Pkm, Tmod3, Hmgb2, Fcer1g, Clec9a, Far1, Tm6sf1, Hvcn1, Tgfb1, Irf1, Ppp1r12a, Tcf4, Gltp, Klra9, Mob1a, Plekha2, Kmt2a, Ctla2a, Sh3bgrl3
